Organism: Homo sapiens
Source: Enrichr library LINCS L1000 Chem Pert
Set type: genes differentially expressed after treatment with a drug or compound
Resource: https://clue.io/

Up-regulated or higher (81):
- CA4 (carbonic anhydrase 4)
- COL4A3 (collagen type IV alpha 3 chain)
- ALG12 (ALG12 alpha-1,6-mannosyltransferase)
- CTF1 (cardiotrophin 1)
- XBP1 (X-box binding protein 1)
- EFNB2 (ephrin B2)
- CRTC3 (CREB regulated transcription coactivator 3)
- AHCYL2 (adenosylhomocysteinase like 2)
- ESR1 (estrogen receptor 1)
- GYS1 (glycogen synthase 1)
- PAX4 (paired box 4)
- CDC42EP4 (CDC42 effector protein 4)
- DOCK6 (dedicator of cytokinesis 6)
- CCR9 (C-C motif chemokine receptor 9)
- MAIP1 (matrix AAA peptidase interacting protein 1)
- ENTREP3 (endosomal transmembrane epsin interactor 3)
- CCKBR (cholecystokinin B receptor)
- CDC45 (cell division cycle 45)
- GREM2 (gremlin 2, DAN family BMP antagonist)
- BNIP3L (BCL2 interacting protein 3 like)
- CBLL1 (Cbl proto-oncogene like 1)
- CA14 (carbonic anhydrase 14)
- L1CAM (L1 cell adhesion molecule)
- BPESC1 (blepharophimosis, epicanthus inversus and ptosis candidate 1)
- CEBPD (CCAAT enhancer binding protein delta)
- ADCY2 (adenylate cyclase 2)
- CD209 (CD209 molecule)
- TRIM13 (tripartite motif containing 13)
- FRZB (frizzled related protein)
- TAF4 (TATA-box binding protein associated factor 4)
- RFC2 (replication factor C subunit 2)
- CLEC4A (C-type lectin domain family 4 member A)
- PWP1 (PWP1 homolog, endonuclein)
- BHLHE40 (basic helix-loop-helix family member e40)
- GRID2 (glutamate ionotropic receptor delta type subunit 2)
- TCERG1 (transcription elongation regulator 1)
- AP2S1 (adaptor related protein complex 2 subunit sigma 1)
- DYNC2LI1 (dynein cytoplasmic 2 light intermediate chain 1)
- ZNF83 (zinc finger protein 83)
- PAGR1 (PAXIP1 associated glutamate rich protein 1)
- ASRGL1 (asparaginase and isoaspartyl peptidase 1)
- PLCE1 (phospholipase C epsilon 1)
- PCDH7 (protocadherin 7)
- DNAI2 (dynein axonemal intermediate chain 2)
- JAKMIP2 (janus kinase and microtubule interacting protein 2)
- UBE2C (ubiquitin conjugating enzyme E2 C)
- GRIK1 (glutamate ionotropic receptor kainate type subunit 1)
- HCCS (holocytochrome c synthase)
- ITCH (itchy E3 ubiquitin protein ligase)
- VWA7 (von Willebrand factor A domain containing 7)
- C5 (complement C5)
- CCND1 (cyclin D1)
- ABCC5 (ATP binding cassette subfamily C member 5)
- CRY2 (cryptochrome circadian regulator 2)
- FOXM1 (forkhead box M1)
- FGA (fibrinogen alpha chain)
- CACYBP (calcyclin binding protein)
- ADAM11 (ADAM metallopeptidase domain 11)
- COMMD8 (COMM domain containing 8)
- DSG2 (desmoglein 2)
- CYLD (CYLD lysine 63 deubiquitinase)
- CDH3 (cadherin 3)
- DNAH9 (dynein axonemal heavy chain 9)
- EXT1 (exostosin glycosyltransferase 1)
- NCK1 (NCK adaptor protein 1)
- SLC27A3 (solute carrier family 27 member 3)
- UBQLN2 (ubiquilin 2)
- CDC40 (cell division cycle 40)
- ANP32A (acidic nuclear phosphoprotein 32 family member A)
- ELAC2 (elaC ribonuclease Z 2)
- SH3BP5 (SH3 domain binding protein 5)
- CCL25 (C-C motif chemokine ligand 25)
- GZMH (granzyme H)
- SNCA (synuclein alpha)
- TP53BP1 (tumor protein p53 binding protein 1)
- GABRA4 (gamma-aminobutyric acid type A receptor subunit alpha4)
- CD4 (CD4 molecule)
- CEP76 (centrosomal protein 76)
- ADH5 (alcohol dehydrogenase 5 (class III), chi polypeptide)
- ZWINT (ZW10 interacting kinetochore protein)
- HSD17B11 (hydroxysteroid 17-beta dehydrogenase 11)

Down-regulated or lower (66):
ACTG1, ADK, AGK, AGRN, AMOT, APC2, ARFIP2, ARHGEF6, ARID1A, ARL4D, ATP2C1, ATP6V0E1, BEND5, BTF3, C2CD2L, CALML4, CALML5, CD36, CDK7, CEP85, CHEK2, CIB2, CIZ1, CSNK1E, CX3CR1,
DCAF8, DEFB1, DIPK2B, DKC1, EGR1, FKBP1A, FKBP4, FOXD2, GJB5, GNL3LP1, GP1BA, GP2, GPAA1, GPLD1, GPR135, HES1, HFE, HROB, ITGA2B, KRT12, LYRM9, MCTP1, ME2, MELK, MPP3,
NALF2, NOP14-AS1, NPC1, NRIP3, OR2W1, PPID, PRL, PTPN13, PXN, SBSPON, SGF29, SMYD3, SPTAN1, TP53BP2, VAT1, ZSCAN12

Set: CPC006 SW620 6H-importazole-60.0
